# metformin-1

Organism: Homo sapiens
Source: Enrichr library Old CMAP
Set type: genes differentially expressed after treatment with a drug or compound
Resource: http://www.broadinstitute.org/cmap/

Up-regulated or higher (100):
- ABCC3 (ATP binding cassette subfamily C member 3)
- ABHD6 (abhydrolase domain containing 6, acylglycerol lipase)
- ACAN (aggrecan)
- ADAM19 (ADAM metallopeptidase domain 19)
- ADH6 (alcohol dehydrogenase 6 (class V))
- AEN (apoptosis enhancing nuclease)
- AMBRA1 (autophagy and beclin 1 regulator 1)
- APC (APC regulator of Wnt signaling pathway)
- AQP1 (aquaporin 1 (Colton blood group))
- AQP3 (aquaporin 3 (Gill blood group))
- ARHGEF38 (Rho guanine nucleotide exchange factor 38)
- ASAP3 (ArfGAP with SH3 domain, ankyrin repeat and PH domain 3)
- BRINP1 (BMP/retinoic acid inducible neural specific 1)
- CA1 (carbonic anhydrase 1)
- CADM3 (cell adhesion molecule 3)
- CAPRIN2 (caprin family member 2)
- CBFA2T2 (CBFA2/RUNX1 partner transcriptional co-repressor 2)
- CCNT2 (cyclin T2)
- CD83 (CD83 molecule)
- CDC25A (cell division cycle 25A)
- CDC45 (cell division cycle 45)
- CDK20 (cyclin dependent kinase 20)
- CEACAM7 (CEA cell adhesion molecule 7)
- CELA3A (chymotrypsin like elastase 3A)
- CLIP3 (CAP-Gly domain containing linker protein 3)
- CLUHP3 (CLUH pseudogene 3)
- CRYAB (crystallin alpha B)
- DELE1 (DAP3 binding cell death enhancer 1)
- DNAJC4 (DnaJ heat shock protein family (Hsp40) member C4)
- ELF4 (E74 like ETS transcription factor 4)
- ELL (elongation factor for RNA polymerase II)
- ELP6 (elongator acetyltransferase complex subunit 6)
- FAM162A (family with sequence similarity 162 member A)
- FAM184A (family with sequence similarity 184 member A)
- FKBP10 (FKBP prolyl isomerase 10)
- FLNC (filamin C)
- FOXN3-AS2 (FOXN3 antisense RNA 2)
- GAD2 (glutamate decarboxylase 2)
- GAST (gastrin)
- GGT1 (gamma-glutamyltransferase 1)
- GNG4 (G protein subunit gamma 4)
- GPA33 (glycoprotein A33)
- GPR107 (G protein-coupled receptor 107)
- HBE1 (hemoglobin subunit epsilon 1)
- HPS1 (HPS1 biogenesis of lysosomal organelles complex 3 subunit 1)
- IHH (Indian hedgehog signaling molecule)
- IL19 (interleukin 19)
- IL7R (interleukin 7 receptor)
- INPP4A (inositol polyphosphate-4-phosphatase type I A)
- ITGA5 (integrin subunit alpha 5)
- ITSN1 (intersectin 1)
- JPT2 (Jupiter microtubule associated homolog 2)
- KIR2DL5A (killer cell immunoglobulin like receptor, two Ig domains and long cytoplasmic tail 5A)
- KLHL35 (kelch like family member 35)
- LARP6 (La ribonucleoprotein 6, translational regulator)
- LGALS8 (galectin 8)
- LOC100287076
- LOC441601
- LRP6 (LDL receptor related protein 6)
- MC4R (melanocortin 4 receptor)
- NCKIPSD (NCK interacting protein with SH3 domain)
- NRG1 (neuregulin 1)
- OR12D2 (olfactory receptor family 12 subfamily D member 2)
- PACC1 (proton activated chloride channel 1)
- PCBP2 (poly(rC) binding protein 2)
- PCDHGB5 (protocadherin gamma subfamily B, 5)
- POFUT2 (protein O-fucosyltransferase 2)
- PRB1 (proline rich protein BstNI subfamily 1)
- PROZ (protein Z, vitamin K dependent plasma glycoprotein)
- PVR (PVR cell adhesion molecule)
- RAB2A (RAB2A, member RAS oncogene family)
- RBM5 (RNA binding motif protein 5)
- RIPOR1 (RHO family interacting cell polarization regulator 1)
- RLBP1 (retinaldehyde binding protein 1)
- S100A1 (S100 calcium binding protein A1)
- SBNO1 (strawberry notch homolog 1)
- SEMA3F (semaphorin 3F)
- SFI1 (SFI1 centrin binding protein)
- SHFL (shiftless antiviral inhibitor of ribosomal frameshifting)
- SLC25A11 (solute carrier family 25 member 11)
- SLC29A3 (solute carrier family 29 member 3)
- SLC36A1 (solute carrier family 36 member 1)
- SLC66A3 (solute carrier family 66 member 3)
- SLC67A1-AS (SLC67A1 antisense RNA)
- SP140L (SP140 like nuclear body protein)
- STX17 (syntaxin 17)
- TCF3 (transcription factor 3)
- TFAP4 (transcription factor AP-4)
- TGM2 (transglutaminase 2)
- TRAK1 (trafficking kinesin protein 1)
- TRAPPC10 (trafficking protein particle complex subunit 10)
- TRAV8-3 (T cell receptor alpha variable 8-3)
- TSPAN32 (tetraspanin 32)
- TUBGCP4 (tubulin gamma complex component 4)
- VPS26C (VPS26 endosomal protein sorting factor C)
- VWA1 (von Willebrand factor A domain containing 1)
- WWP2 (WW domain containing E3 ubiquitin protein ligase 2)
- ZNF286A (zinc finger protein 286A)
- ZNF589 (zinc finger protein 589)
- ZNF654 (zinc finger protein 654)

Down-regulated or lower (100):
- ABCC6 (ATP binding cassette subfamily C member 6)
- ADM2 (adrenomedullin 2)
- ALPK1 (alpha kinase 1)
- ALX1 (ALX homeobox 1)
- AP1B1 (adaptor related protein complex 1 subunit beta 1)
- ARHGEF6 (Rac/Cdc42 guanine nucleotide exchange factor 6)
- ARR3 (arrestin 3)
- ASCC2 (activating signal cointegrator 1 complex subunit 2)
- ATXN2 (ataxin 2)
- AXIN1 (axin 1)
- BDH1 (3-hydroxybutyrate dehydrogenase 1)
- BTN2A3P (butyrophilin subfamily 2 member A3, pseudogene)
- CASP3 (caspase 3)
- CCDC70 (coiled-coil domain containing 70)
- CDK3 (cyclin dependent kinase 3)
- CEP41 (centrosomal protein 41)
- CERT1 (ceramide transporter 1)
- CFAP70 (cilia and flagella associated protein 70)
- CHFR (checkpoint with forkhead and ring finger domains)
- CHGB (chromogranin B)
- CLCN2 (chloride voltage-gated channel 2)
- CNTRL (centriolin)
- CPOX (coproporphyrinogen oxidase)
- CROCCP2 (CROCC pseudogene 2)
- CSN2 (casein beta)
- DAPP1 (dual adaptor of phosphotyrosine and 3-phosphoinositides 1)
- DCLRE1A (DNA cross-link repair 1A)
- DNAAF2 (dynein axonemal assembly factor 2)
- DUSP22 (dual specificity phosphatase 22)
- DUSP9 (dual specificity phosphatase 9)
- DYRK4 (dual specificity tyrosine phosphorylation regulated kinase 4)
- DYSF (dysferlin)
- ECE2 (endothelin converting enzyme 2)
- EGFL7 (EGF like domain multiple 7)
- EPX (eosinophil peroxidase)
- ERN2 (endoplasmic reticulum to nucleus signaling 2)
- EXOC3 (exocyst complex component 3)
- FAN1 (FANCD2 and FANCI associated nuclease 1)
- FANCF (FA complementation group F)
- FBXO46 (F-box protein 46)
- FCHSD2 (FCH and double SH3 domains 2)
- FMO2 (flavin containing dimethylaniline monoxygenase 2)
- GPR21 (G protein-coupled receptor 21)
- GPX2 (glutathione peroxidase 2)
- GREB1L (GREB1 like retinoic acid receptor coactivator)
- GRID2 (glutamate ionotropic receptor delta type subunit 2)
- GTF2H3 (general transcription factor IIH subunit 3)
- H2BC7 (H2B clustered histone 7)
- HHLA1 (HHLA1 neighbor of OC90)
- HIRIP3 (HIRA interacting protein 3)
- JADE3 (jade family PHD finger 3)
- KCNK15 (potassium two pore domain channel subfamily K member 15)
- KLF15 (KLF transcription factor 15)
- KLHL1 (kelch like family member 1)
- KPTN (kaptin, actin binding protein)
- KREMEN2 (kringle containing transmembrane protein 2)
- LGMN (legumain)
- LIM2 (lens intrinsic membrane protein 2)
- LOC100293440
- LOC642236
- LOC730227
- LZTS3 (leucine zipper tumor suppressor family member 3)
- MOCS2 (molybdenum cofactor synthesis 2)
- MOGAT2 (monoacylglycerol O-acyltransferase 2)
- NARF (nuclear prelamin A recognition factor)
- NHEJ1 (non-homologous end joining factor 1)
- NMNAT2 (nicotinamide nucleotide adenylyltransferase 2)
- NRSN2 (neurensin 2)
- NYX (nyctalopin)
- OVGP1 (oviductal glycoprotein 1)
- PECR (peroxisomal trans-2-enoyl-CoA reductase)
- PIGZ (phosphatidylinositol glycan anchor biosynthesis class Z (Gwada blood group))
- PLAAT3 (phospholipase A and acyltransferase 3)
- PLGRKT (plasminogen receptor with a C-terminal lysine)
- PPP1R17 (protein phosphatase 1 regulatory subunit 17)
- PRPSAP2 (phosphoribosyl pyrophosphate synthetase associated protein 2)
- RAP1A (RAP1A, member of RAS oncogene family)
- RAPGEFL1 (Rap guanine nucleotide exchange factor like 1)
- RIPPLY3 (ripply transcriptional repressor 3)
- SEM1 (SEM1 26S proteasome subunit)
- SERPINB10 (serpin family B member 10)
- SKI (SKI proto-oncogene)
- SLC25A28 (solute carrier family 25 member 28)
- SPAG4 (sperm associated antigen 4)
- SPINT1 (serine peptidase inhibitor, Kunitz type 1)
- TBXT (T-box transcription factor T)
- TDRD1 (tudor domain containing 1)
- TM6SF2 (transmembrane 6 superfamily member 2)
- TMEM184B (transmembrane protein 184B)
- TMEM50A (transmembrane protein 50A)
- TSHZ2 (teashirt zinc finger homeobox 2)
- TSSC4 (tumor suppressing subtransferable candidate 4)
- TTF2 (transcription termination factor 2)
- VAX2 (ventral anterior homeobox 2)
- VIM (vimentin)
- VPS33A (VPS33A core subunit of CORVET and HOPS complexes)
- WDR19 (WD repeat domain 19)
- WRN (WRN RecQ like helicase)
- ZNF432 (zinc finger protein 432)
- ZNHIT2 (zinc finger HIT-type containing 2)
